Set: CPC002 PC3 24H-nefazodone hydrochloride-10.0
Species: Homo sapiens
Database: Enrichr library LINCS L1000 Chem Pert
Set type: genes differentially expressed after treatment with a drug or compound
Resource: https://clue.io/

Up-regulated or higher (15):
HNRNPH2, ADH5, CPD, ZSCAN12, NFIB, ABI2, CEP76, ZYX, ALMS1, DSP, CCNC, CHML, PAX4, ELK4, SNAP25

Down-regulated or lower (4):
- IFNW1 (interferon omega 1)
- CRISP3 (cysteine rich secretory protein 3)
- DTX2 (deltex E3 ubiquitin ligase 2)
- ITCH (itchy E3 ubiquitin protein ligase)
